# LJP006 SKBR3 24H-QL-XII-47-0.37

Organism: Homo sapiens
Source: Enrichr library LINCS L1000 Chem Pert
Set type: genes differentially expressed after treatment with a drug or compound
Resource: https://clue.io/

Up-regulated or higher (99):
ABCC3, AGTR1, AHNAK, AKR1B10, AKR1C1, AKR1C2, AKR1C3, ANKRD10, ANXA1, ATXN1, BASP1, BLVRA, BMPR1B, BRD2, CALML5, CAPN2, CBR3, CD55, CEACAM6, CIRBP, CLK4, CRISP3, CTSG, CXCL8, CYP1A1,
DARS1, DIAPH2, DUSP1, DUSP14, DYRK1A, EPHX1, FCGBP, FOXO1, FOXO3, GABPB1, GCLC, GCLM, GSAP, H1-0, H2BC12L, HES1, HMOX1, IFRD1, IRS1, IRS2, JADE1, KDM3A, KEAP1, KLF4, KLHDC2,
KRAS, KRCC1, KYNU, LCN2, LGALS3, LXN, MBNL2, MMP7, MTSS1, NAMPT, NBPF10, NEFM, NR3C1, NRN1, NUPR1, OPN3, PCGF1, PEG3, PFDN4, PFKFB3, PLS1, PTP4A1, PTPN12, PTPN2, PYGL,
RIOK3, RIPOR2, RORA, S100A7, S100P, SAT1, SCRN1, SQSTM1, SRSF7, ST3GAL5, STAG2, STOM, SWAP70, TGIF1, TIPARP, TRIM16, TXNRD1, VEGFA, WDR43, WEE1, ZBTB38, ZMYM2, ZNF24, ZNF451

Down-regulated or lower (101):
- NES (nestin)
- FABP5 (fatty acid binding protein 5)
- DGAT1 (diacylglycerol O-acyltransferase 1)
- MATN2 (matrilin 2)
- CEACAM1 (CEA cell adhesion molecule 1)
- KRT14 (keratin 14)
- SDF2L1 (stromal cell derived factor 2 like 1)
- MAOB (monoamine oxidase B)
- SLIT2 (slit guidance ligand 2)
- CXCL10 (C-X-C motif chemokine ligand 10)
- AKT1 (AKT serine/threonine kinase 1)
- SLC6A8 (solute carrier family 6 member 8)
- CFI (complement factor I)
- GRN (granulin precursor)
- DDIT4 (DNA damage inducible transcript 4)
- PBK (PDZ binding kinase)
- CCR2 (C-C motif chemokine receptor 2)
- DUSP2 (dual specificity phosphatase 2)
- NUCB1 (nucleobindin 1)
- LAMP5 (lysosome associated membrane protein 5)
- WFDC1 (WAP four-disulfide core domain 1)
- LGALS3BP (galectin 3 binding protein)
- HMGCS1 (3-hydroxy-3-methylglutaryl-CoA synthase 1)
- LIG1 (DNA ligase 1)
- GPM6B (glycoprotein M6B)
- SLC39A4 (solute carrier family 39 member 4)
- MYBL2 (MYB proto-oncogene like 2)
- IL17RB (interleukin 17 receptor B)
- PTGDS (prostaglandin D2 synthase)
- CXCL13 (C-X-C motif chemokine ligand 13)
- COL4A5 (collagen type IV alpha 5 chain)
- SFN (stratifin)
- IFITM2 (interferon induced transmembrane protein 2)
- CHEK2 (checkpoint kinase 2)
- CDK2 (cyclin dependent kinase 2)
- STMN1 (stathmin 1)
- HMG20B (high mobility group 20B)
- POP5 (POP5 ribonuclease P/MRP subunit)
- PERP (p53 apoptosis effector related to PMP22)
- DTL (denticleless E3 ubiquitin protein ligase adapter)
- AQP1 (aquaporin 1 (Colton blood group))
- DOCK4 (dedicator of cytokinesis 4)
- ANPEP (alanyl aminopeptidase, membrane)
- CALD1 (caldesmon 1)
- LIPA (lipase A, lysosomal acid type)
- CCNA2 (cyclin A2)
- GINS2 (GINS complex subunit 2)
- LPAR6 (lysophosphatidic acid receptor 6)
- MAGEA12 (MAGE family member A12)
- CALR (calreticulin)
- PCLAF (PCNA clamp associated factor)
- HSPD1 (heat shock protein family D (Hsp60) member 1)
- SORBS1 (sorbin and SH3 domain containing 1)
- PDIA4 (protein disulfide isomerase family A member 4)
- FBLN1 (fibulin 1)
- COL13A1 (collagen type XIII alpha 1 chain)
- RRM2 (ribonucleotide reductase regulatory subunit M2)
- BCAP31 (B cell receptor associated protein 31)
- TMEM97 (transmembrane protein 97)
- BST2 (bone marrow stromal cell antigen 2)
- HSPA8 (heat shock protein family A (Hsp70) member 8)
- CCL2 (C-C motif chemokine ligand 2)
- LAGE3 (L antigen family member 3)
- IFIT1 (interferon induced protein with tetratricopeptide repeats 1)
- NT5DC2 (5'-nucleotidase domain containing 2)
- ATP6AP1 (ATPase H+ transporting accessory protein 1)
- ALDOC (aldolase, fructose-bisphosphate C)
- PTGER4 (prostaglandin E receptor 4)
- SERPINA5 (serpin family A member 5)
- SORL1 (sortilin related receptor 1)
- EBP (EBP cholestenol delta-isomerase)
- TRIP13 (thyroid hormone receptor interactor 13)
- BAG3 (BAG cochaperone 3)
- ARG2 (arginase 2)
- SDC1 (syndecan 1)
- KIF20A (kinesin family member 20A)
- CCNE2 (cyclin E2)
- TUBB (tubulin beta class I)
- FLNA (filamin A)
- FGFR3 (fibroblast growth factor receptor 3)
- WIF1 (Wnt inhibitory factor 1)
- DHCR7 (7-dehydrocholesterol reductase)
- AEBP1 (AE binding protein 1)
- PCK1 (phosphoenolpyruvate carboxykinase 1)
- SDC2 (syndecan 2)
- HSPA1A (heat shock protein family A (Hsp70) member 1A)
- TYMS (thymidylate synthetase)
- SQLE (squalene epoxidase)
- PNMA8A (PNMA family member 8A)
- ALDH4A1 (aldehyde dehydrogenase 4 family member A1)
- MICB (MHC class I polypeptide-related sequence B)
- INSIG1 (insulin induced gene 1)
- CHRDL1 (chordin like 1)
- ADH1B (alcohol dehydrogenase 1B (class I), beta polypeptide)
- MYCBP (MYC binding protein)
- HSPH1 (heat shock protein family H (Hsp110) member 1)
- CKLF (chemokine like factor)
- ATP6AP2 (ATPase H+ transporting accessory protein 2)
- PDIA6 (protein disulfide isomerase family A member 6)
- ABAT (4-aminobutyrate aminotransferase)
- ARPC1B (actin related protein 2/3 complex subunit 1B)
